Set: Aicda-Induced Accelerates Center-Derived Lymphomagenesis GSE95013 1
Species: Mus musculus
Database: Enrichr library RNAseq Automatic GEO Signatures Mouse
Study: GSE95013
Set type: genes differentially expressed between conditions of a GEO RNA-seq study

Up-regulated or higher (250):
Sms, Lsm10, Krcc1, Spdya, Prps2, Anp32e, Abcd3, Top2a, Zkscan7, Aga, Cwc22, Bub1, Igkv4-77, Tspan1, Ube2r2, Efcab7, Usp49, Erp44, Gabpa, Gm6034, Pigc, Zfp518a, Prkar2b, Tm2d1, Gm5464,
3425401B19Rik, Ifit1bl1, Cpm, mt-Nd2, Mterf1b, Snapin, Fez1, Tmem18, Xkr5, Aspm, Zbtb12, Dmac2l, Yae1d1, Cdc45, Gm9504, Kif18a, Cwf19l1, Gen1, Rwdd1, Esco2, Bpnt2, Nudt19, Dync2i2, Med30, Mmgt1,
Exosc9, Smc1a, Smoc1, Ccnc, Nrep, Irf6, Ccna2, Prpf38a, Cd86, Ndc1, Fam20b, 2010109A12Rik, Zfp709, Eif1ax, Ndc80, Mrpl1, Gm8750, Sh3bgrl, Pyroxd1, Mllt3, Ift70b, Pdzd11, Lin7c, Actl6a, Zfp961,
Hmgb1, Ska1, Uba6, Srsf1, Sumo2, Fbxo47, Fam72a, Rnpc3, Ssb, Rad51ap1, Tppp, Larp7, Dram2, Arrdc3, Spc25, Cacnb4, Cyp39a1, Lrriq3, Osgepl1, Swi5, Lsm8, Dnajc10, Sod2, Trim5, CAAA01180111.1,
Vdac3, Dtl, Gm28438, Anapc4, Cep72, 2010315B03Rik, Pex3, Tipin, Cep57, Dna2, Enpp1, Rfc1, Rpp30, Siah1b, Ddx1, Pds5a, Gins1, Pcmt1, B4galnt2, Grin1, Prorp, Hsbp1, Snrpb2, Anxa11, Gm15899,
Cfap68, Gemin2, Cd24a, Utp11, Mrpl39, Hdac3, Pola1, Ola1, Mis18bp1, Dsn1, Tdrd3, Prpf38b, Carnmt1, Pnp2, Cops3, Prc1, Atp11c, Arl5a, Cenpe, Etv1, Mrps2, Zc2hc1a, N4bp2, Zfp433, Gm14295,
As3mt, Rlig1, Igf2bp3, Slamf1, Dnajc9, Cfl2, Tceanc, AC125149.1, Vma22, Brip1, Atad5, Spata7, Hmgn1, Ppwd1, Map3k15, Sh2d1b2, Lgr4, Hba-a2, Decr1, Dnttip2, Tyw2, Ints2, Pgk1, Trmt10b, Caap1,
Septin10, Btf3l4, Zfp583, Ccdc191, Cd2ap, Abraxas1, Cdc27, Kif23, Gcnt1, Tefm, mt-Cytb, Rbm48, Gtf2a2, Mcm4, Primpol, Zfp612, Srek1ip1, Slc25a16, U2surp, Gm28900, Mterf1a, Mtpap, Lsm6, Usp33, Nxpe2,
Bclaf1, Ckap2l, Cfdp1, Tlr6, Med7, Rab30, Fbxo5, Marchf7, Wee1, Oxsm, Trappc2, Zkscan8, Abcb7, Vps4b, Cip2a, Gm9762, Smc3, Rmnd1, Snx14, Tmem41b, Hmgb2, mt-Nd1, Rnf168, Dclre1a, Eri2,
Uevld, Hnrnph2, Rpap3, Ckap5, Stil, Lancl2, Selenot, Tmpo, Htatsf1, Dach2, Brca1, Mybl1, Mrpl40, Arl14ep, Ccdc18, Nfyb, 9930012K11Rik, Sec22a, Zcchc10, Fignl1, Psip1, Lyrm4, Trmt5, Hmgn2, Tpx2

Down-regulated or lower (250):
Ankrd55, Satb1, Esr1, Rpap3-ps2, Gpat3, Chst1, Gm9670, Gm15982, GM42641, Ptgfrn, Plcxd2, Dedd2, Ccr7, Setd1b, Zdhhc18, Zfp516, Slc36a1, Ago2, Ptpn13, Rnft2, Zc3h12c, Slc16a13, Degs2, Lrrc15, Foxo3,
Col26a1, Efhc1, Prkd2, Gm10600, Zfp219, Fggy, Wwc2, Rhof, Pdgfa, Prxl2a, Adam11, Fgd3, Gm14425, Obscn, Ighv7-3, Wipf3, Afap1, Trabd, Fxn, Sdc4, Dnajb2, Fbrs, Irf2, Map3k14, Rptor,
Zc3h12a, Ccdc97, Jaml, Dclk2, Klk1, Cdh1, Ighv1-82, Mark2, Cbx7, Ttbk1, Hivep3, Orm2, Gm15710, Dnm3, Irs2, Gm11935, Pom121, Itih5, Gm14389, 1700030K09Rik, Trim65, Zfhx2, Ly6c2, Csf2rb2, Sh2d2a,
Fat1, Lman2l, Tsc22d1, Gm12896, Acot11, Mtcl2, Fam222a, Kmt2d, Igkv3-1, Zmiz2, Kdm6b, Hspg2, Foxk1, Per2, Mnt, Pspn, Kif5c, Limk1, Tob2, Rnf122, Rad9a, Kansl3, Nrros, Pou6f1, Vav3,
Cdt1, Rbm14, Bcl9, Gm13586, Got1, Klf16, Coro7, Slc5a3, Kdr, Palm3, Smco1, Nucb1, Siglech, Clrn1, Ccr9, Zswim6, Sytl3, Mef2d, Slco5a1, Abca2, Gm12322, Chad, Gm5537, Il18rap, Plod2,
Ston2, Igkv3-12, Stc2, Mthfr, Camta2, Ighg2c, Rab43, Gm10241, Gvin-ps2, Atg2a, Avpi1, Spen, Tmem38a, Ncor2, Ryr2, Impdh1, Cyth3, Iglv2, Nab2, Ighv1-18, Flcn, Narf, Sh3bp4, Psd, N4bp1,
Gm17971, Hlx, Smad7, Iglc1, Inf2, Cdh5, Gm27026, Ddit4, Slc26a11, Fam53c, Cfap43, Atp1b1, Plekhm1, Smim1, Iglv1, Gm12895, Iqsec1, Igf1r, Tanc2, Plcb2, Prmt2ip, Zfp212, Ticam1, Nfya, Srgap3,
Arid1a, Igkv10-96, Ppargc1a, Tnfaip3, Adnp, Rgl1, Slc2a1, Doc2g, Akna, Slc25a29, Gm11483, RP23-402O17.1, Etv5, Rbm47, Cadm1, Bcl9l, Runx3, Ifnar2, RP23-323L3.8, Mideas, Dlgap4, Card6, Jarid2, Fbxw21, Fzd6,
Arap1, Eif4e3, Zfyve28, Nfkbie, H6pd, Per1, Clint1, Mcoln3, Kifc3, Foxn3, Nfatc1, Fbrsl1, Notch1, Sv2a, Grm8, Rpl27a-ps4, Grap2, Cox19, Igkv4-61, 6030468B19Rik, Ppp2r2a, Traf3, Tsc22d4, Zyx, Gigyf1,
Tram2, Tom1l2, Bahd1, Cacna1e, Gdf11, Pkd1, Slurp1, Il10ra, Tenm3, Runx2, Hoxd9, Patl1, Vamp5, Gm15452, Rgs3, Fbn2, Ccnd3, Tbc1d10c, Synpo, Smcr8, Gm14227, Fam169b, Dvl2, Maml1, Rhobtb2
